Gene set: CPC017 MCF7 24H-fccp-10.0
Species: Homo sapiens
Database: Enrichr library LINCS L1000 Chem Pert
Set type: genes differentially expressed after treatment with a drug or compound
Resource: https://clue.io/

Up-regulated or higher (118):
AASS ABCE1 ADCYAP1 ADH5 AKR1C2 ALDH3A2 AMACR AMDHD2 ANGEL2 AOX1 APBB2 APEH APOE ARHGAP12 ARHGAP33 ARHGAP35 ARID1A ARID4B ARID5B ASRGL1 ATN1 ATP2B1 ATP2B3 BHLHE40 BIRC2
C11orf71 CA14 CA4 CACNA1D CACNG4 CACNG5 CAPRIN1 CAV2 CBLL1 CCDC144A CCL25 CCR9 CD44 CDC20 CDHR1 CEP76 CFH CFP CHD8 CLPX COL8A2 COX16 CPNE6 CRCP CRISP1
CTNNAL1 CYP2R1 DHX38 DLGAP4 DNMT3L DPT DTL EDEM3 EI24 EN1 ENDOU ERLIN1 ESR1 ETHE1 ETV2 FAM53C FBXL12 FERMT2 FOXC2 FOXF1 GAPDH GCFC2 GPR107 GTF2H3 GUCY1B2
GYS1 H2BC8 HDAC6 HNF4G HSD17B11 HUS1 IGF1R ITGB5 JPT2 KAT7 KCNJ12 KDM4A KHDRBS3 MAIP1 MAU2 MVB12B NOTCH1 NPM1 PKP3 PLEC PLS1 PMM2 PNP PRKAG2 PROS1
PRPF18 PRY PTK2B RAD50 REEP5 SLC25A13 SNCA STK10 SYNGR3 TAF1A TLCD3A TRIM13 UBQLN2 UTP14A VCAM1 VWA7 WSB1 ZWINT

Down-regulated or lower (145):
- KIFBP (kinesin family binding protein)
- DNAJC4 (DnaJ heat shock protein family (Hsp40) member C4)
- CHI3L1 (chitinase 3 like 1)
- CYP1A1 (cytochrome P450 family 1 subfamily A member 1)
- DYNLL1 (dynein light chain LC8-type 1)
- H2AC4 (H2A clustered histone 4)
- FERMT2 (FERM domain containing kindlin 2)
- IKBKB (inhibitor of nuclear factor kappa B kinase subunit beta)
- CDKL5 (cyclin dependent kinase like 5)
- CD7 (CD7 molecule)
- AMD1 (adenosylmethionine decarboxylase 1)
- H2BC5 (H2B clustered histone 5)
- C2CD2 (C2 calcium dependent domain containing 2)
- ADCY1 (adenylate cyclase 1)
- GPX7 (glutathione peroxidase 7)
- FRAT2 (FRAT regulator of Wnt signaling pathway 2)
- CYP51A1 (cytochrome P450 family 51 subfamily A member 1)
- GMIP (GEM interacting protein)
- LSR (lipolysis stimulated lipoprotein receptor)
- FLAD1 (flavin adenine dinucleotide synthetase 1)
- BCAR3 (BCAR3 adaptor protein, NSP family member)
- ACTL7A (actin like 7A)
- CEP57 (centrosomal protein 57)
- GUCY1A2 (guanylate cyclase 1 soluble subunit alpha 2)
- AGGF1 (angiogenic factor with G-patch and FHA domains 1)
- ATP6V1D (ATPase H+ transporting V1 subunit D)
- DECR2 (2,4-dienoyl-CoA reductase 2)
- GRK3 (G protein-coupled receptor kinase 3)
- ARL1 (ARF like GTPase 1)
- ADAM3A (ADAM metallopeptidase domain 3A (pseudogene))
- APAF1 (apoptotic peptidase activating factor 1)
- ASTN1 (astrotactin 1)
- HAMP (hepcidin antimicrobial peptide)
- CDH18 (cadherin 18)
- COX5B (cytochrome c oxidase subunit 5B)
- DAXX (death domain associated protein)
- CENPA (centromere protein A)
- H2AC8 (H2A clustered histone 8)
- CNOT4 (CCR4-NOT transcription complex subunit 4)
- ATP8B2 (ATPase phospholipid transporting 8B2)
- ABHD2 (abhydrolase domain containing 2, acylglycerol lipase)
- CMPK1 (cytidine/uridine monophosphate kinase 1)
- PAFAH1B3 (platelet activating factor acetylhydrolase 1b catalytic subunit 3)
- CDC14A (cell division cycle 14A)
- LHX1 (LIM homeobox 1)
- GPATCH3 (G-patch domain containing 3)
- GML (glycosylphosphatidylinositol anchored molecule like)
- CTNND1 (catenin delta 1)
- DCP1A (decapping mRNA 1A)
- ADD3 (adducin 3)
- MTNR1B (melatonin receptor 1B)
- ELMO1 (engulfment and cell motility 1)
- DDX5 (DEAD-box helicase 5)
- CNTNAP1 (contactin associated protein 1)
- ZC2HC1C (zinc finger C2HC-type containing 1C)
- HNRNPC (heterogeneous nuclear ribonucleoprotein C)
- FUT2 (fucosyltransferase 2 (H blood group))
- WBP1L (WW domain binding protein 1 like)
- TRAPPC6A (trafficking protein particle complex subunit 6A)
- GK (glycerol kinase)
- JMJD6 (jumonji domain containing 6, arginine demethylase and lysine hydroxylase)
- ALOX12B (arachidonate 12-lipoxygenase, 12R type)
- BCL6 (BCL6 transcription repressor)
- GNAS (GNAS complex locus)
- ATP8B4 (ATPase phospholipid transporting 8B4 (putative))
- CDC16 (cell division cycle 16)
- CCDC33 (coiled-coil domain containing 33)
- HADHB (hydroxyacyl-CoA dehydrogenase trifunctional multienzyme complex subunit beta)
- H2AC6 (H2A clustered histone 6)
- CAPRIN2 (caprin family member 2)
- ALOX12 (arachidonate 12-lipoxygenase, 12S type)
- DBN1 (drebrin 1)
- CD86 (CD86 molecule)
- GAS7 (growth arrest specific 7)
- CHRNA4 (cholinergic receptor nicotinic alpha 4 subunit)
- C1orf35 (chromosome 1 open reading frame 35)
- MBTPS1 (membrane bound transcription factor peptidase, site 1)
- TGFBR2 (transforming growth factor beta receptor 2)
- KYAT3 (kynurenine aminotransferase 3)
- DHRS2 (dehydrogenase/reductase 2)
- ACTR5 (actin related protein 5)
- CDC42EP3 (CDC42 effector protein 3)
- APBB2 (amyloid beta precursor protein binding family B member 2)
- BTN3A1 (butyrophilin subfamily 3 member A1)
- ACOX1 (acyl-CoA oxidase 1)
- STAT5B (signal transducer and activator of transcription 5B)
- NIBAN1 (niban apoptosis regulator 1)
- ANKLE2 (ankyrin repeat and LEM domain containing 2)
- RIOX1 (ribosomal oxygenase 1)
- RAB31 (RAB31, member RAS oncogene family)
- CPNE3 (copine 3)
- CCT5 (chaperonin containing TCP1 subunit 5)
- PSME2 (proteasome activator subunit 2)
- DNAH3 (dynein axonemal heavy chain 3)
- LAGE3 (L antigen family member 3)
- ANKHD1 (ankyrin repeat and KH domain containing 1)
- IL1B (interleukin 1 beta)
- MYL9 (myosin light chain 9)
- DYRK1B (dual specificity tyrosine phosphorylation regulated kinase 1B)
- TFDP1 (transcription factor Dp-1)
- GFI1B (growth factor independent 1B transcriptional repressor)
- NOP14-AS1 (NOP14 antisense RNA 1)
- APP (amyloid beta precursor protein)
- TRAM2 (translocation associated membrane protein 2)
- ALAD (aminolevulinate dehydratase)
- FXYD3 (FXYD domain containing ion transport regulator 3)
- DCAKD (dephospho-CoA kinase domain containing)
- PIP4K2B (phosphatidylinositol-5-phosphate 4-kinase type 2 beta)
- EED (embryonic ectoderm development)
- PTPRC (protein tyrosine phosphatase receptor type C)
- NENF (neudesin neurotrophic factor)
- SACK1E (scaffolding CK1 anchoring protein E)
- FOLH1 (folate hydrolase 1)
- CPN2 (carboxypeptidase N subunit 2)
- FLJ11292
- CES3 (carboxylesterase 3)
- AMH (anti-Mullerian hormone)
- COL4A6 (collagen type IV alpha 6 chain)
- CCDC40 (coiled-coil domain 40 molecular ruler complex subunit)
- ASB8 (ankyrin repeat and SOCS box containing 8)
- CD47 (CD47 molecule)
- IKBKE (inhibitor of nuclear factor kappa B kinase subunit epsilon)
- ACTB (actin beta)
- ASB1 (ankyrin repeat and SOCS box containing 1)
- ADGRE3 (adhesion G protein-coupled receptor E3)
- BABAM2 (BRISC and BRCA1 A complex member 2)
- TOR1A (torsin family 1 member A)
- ACTA1 (actin alpha 1, skeletal muscle)
- DEGS1 (delta 4-desaturase, sphingolipid 1)
- GNB3 (G protein subunit beta 3)
- GPR161 (G protein-coupled receptor 161)
- DUSP3 (dual specificity phosphatase 3)
- DDOST (dolichyl-diphosphooligosaccharide--protein glycosyltransferase non-catalytic subunit)
- TIMM17B (translocase of inner mitochondrial membrane 17B)
- CLSTN1 (calsyntenin 1)
- ANXA3 (annexin A3)
- KIF14 (kinesin family member 14)
- ADAM5 (ADAM metallopeptidase domain 5 (pseudogene))
- DNAJC1 (DnaJ heat shock protein family (Hsp40) member C1)
- CMA1 (chymase 1)
- ARMC8 (armadillo repeat containing 8)
- ATP9A (ATPase phospholipid transporting 9A)
- COL5A1 (collagen type V alpha 1 chain)
- GUCA2B (guanylate cyclase activator 2B)
- NALF2 (NALCN channel auxiliary factor 2)
